Gene list: LUC_FBS
Species: Homo sapiens
Database: Harmonizome dataset LINCS L1000 CMAP Chemical Perturbation Consensus Signatures
Set type: small molecule perturbation
Association: gene-small molecule associations by differential expression of gene following small molecule perturbation
Measurement: gene expression by L1000 assay

Increased expression (69):
- WDTC1 (WD and tetratricopeptide repeats 1)
- GDPD5 (glycerophosphodiester phosphodiesterase domain containing 5)
- RPS6KA1 (ribosomal protein S6 kinase A1)
- CASP2 (caspase 2)
- YPEL1 (yippee like 1)
- LRRC36 (leucine rich repeat containing 36)
- PMFBP1 (polyamine modulated factor 1 binding protein 1)
- NINJ2 (ninjurin 2)
- MED9 (mediator complex subunit 9)
- SLC67A1 (solute carrier family 67 member 1)
- FXR1 (FMR1 autosomal homolog 1)
- ALCAM (activated leukocyte cell adhesion molecule)
- MVP (major vault protein)
- CA5B (carbonic anhydrase 5B)
- FSCN3 (fascin actin-bundling protein 3)
- CCL24 (C-C motif chemokine ligand 24)
- ARHGAP35 (Rho GTPase activating protein 35)
- CEP85 (centrosomal protein 85)
- NBR1 (NBR1 autophagy cargo receptor)
- ACTMAP (actin maturation protease)
- PROP1 (PROP paired-like homeobox 1)
- RPP38 (ribonuclease P/MRP subunit p38)
- PPARA (peroxisome proliferator activated receptor alpha)
- SEL1L3 (SEL1L family member 3)
- PDP1 (pyruvate dehydrogenase phosphatase catalytic subunit 1)
- CEP55 (centrosomal protein 55)
- DBP (D-box binding PAR bZIP transcription factor)
- CADM3-AS1 (CADM3 antisense RNA 1)
- OBI1 (ORC ubiquitin ligase 1)
- BUB1 (BUB1 mitotic checkpoint serine/threonine kinase)
- SMCP (sperm mitochondria associated cysteine rich protein)
- PPP2R5C (protein phosphatase 2 regulatory subunit B'gamma)
- MDH2 (malate dehydrogenase 2)
- DUSP6 (dual specificity phosphatase 6)
- SCAMP2 (secretory carrier membrane protein 2)
- KIR2DL1 (killer cell immunoglobulin like receptor, two Ig domains and long cytoplasmic tail 1)
- GPC4 (glypican 4)
- ITPK1 (inositol-tetrakisphosphate 1-kinase)
- DKK2 (dickkopf Wnt signaling pathway inhibitor 2)
- HLTF (helicase like transcription factor)
- DCAF11 (DDB1 and CUL4 associated factor 11)
- ERBB4 (erb-b2 receptor tyrosine kinase 4)
- COL8A2 (collagen type VIII alpha 2 chain)
- ANXA2 (annexin A2)
- FOXRED2 (FAD dependent oxidoreductase domain containing 2)
- NR1D2 (nuclear receptor subfamily 1 group D member 2)
- CCNI (cyclin I)
- HNRNPL (heterogeneous nuclear ribonucleoprotein L)
- DNASE1L1 (deoxyribonuclease 1 like 1)
- TBL2 (transducin beta like 2)
- CD300A (CD300a molecule)
- ZNF444 (zinc finger protein 444)
- CTSZ (cathepsin Z)
- TADA3 (transcriptional adaptor 3)
- KIR3DL1 (killer cell immunoglobulin like receptor, three Ig domains and long cytoplasmic tail 1)
- ABRAXAS2 (abraxas 2, BRISC complex subunit)
- NECTIN3 (nectin cell adhesion molecule 3)
- H2AP (H2A.P histone)
- RBM12B (RNA binding motif protein 12B)
- COX6C (cytochrome c oxidase subunit 6C)
- CYP19A1 (cytochrome P450 family 19 subfamily A member 1)
- RNF123 (ring finger protein 123)
- TASL (TLR adaptor interacting with endolysosomal SLC15A4)
- CSF2RA (colony stimulating factor 2 receptor subunit alpha)
- NAA40 (N-alpha-acetyltransferase 40, NatD catalytic subunit)
- MST1 (macrophage stimulating 1)
- GPBP1L1 (GC-rich promoter binding protein 1 like 1)
- CCR4 (C-C motif chemokine receptor 4)
- STT3A (STT3 oligosaccharyltransferase complex catalytic subunit A)

Decreased expression (94):
PCNA, DNM1L, WASHC4, ANKRD10, TYMS, NSFL1C, YARS2, NUDT9, IDH3B, NOP56, KATNBL1, ZNF133, CRNKL1, SNRPB, ANKLE2, PAXBP1, NME1, TCTN1, CDS2, ABCA11P, ZNF667, VSTM4, CEP83, MYO16, GORASP1,
VGLL1, LSM7, TMEM230, MKKS, CACNB2, VPS16, CSNK2A1, RPL10, HOPX, MCM6, TTC23, COL9A3, IFNA6, ITPR2, PKNOX2, CSN3, CDK2AP1, ZFP2, ZNF208, MED21, CYP7B1, ZNF337, SLURP1, ZNF442, LINC00115,
THSD7A, RNF24, ATP8B4, LHX3, CDK3, NIT2, ARHGEF7, MUC5B, RFC5, ITPA, CAND1, C3orf52, ANO10, RAN, LYRM4, TRIAP1, RINT1, HCRT, BRWD1, L2HGDH, CYTL1, PLBD1, TIMM50, CCNL2, NR2F2,
MLXIP, KIAA0319, HTR5A, POP5, CETN2, DCX, DEPDC5, RUFY3, PDE4B, GABRB3, DZANK1, TMEM120B, MPHOSPH8, OSBPL1A, DPY19L1P1, ZNF177, CYP1A1, TAOK3, MAST4
